GPD2
Homo sapiens, Harmonizome dataset CM4AI KOLF21J CRISPRi Gene Perturbation Atlas

glycerol-3-phosphate dehydrogenase 2 (mitochondrial). The protein encoded by this gene localizes to the inner mitochondrial membrane and catalyzes the conversion of glycerol-3-phosphate to dihydroxyacetone phosphate, using FAD as a cofactor. Along with GDP1, the encoded protein constitutes the glycerol phosphate shuttle, which reoxidizes NADH formed during glycolysis. Two transcript variants encoding the same protein have been found for this gene.[provided by RefSeq, Jan 2010] (NCBI Entrez Gene Database, 2820)

Set type: gene perturbation
Association: gene-gene perturbation associations by differential expression of gene A following perturbation of gene B
Measurement: gene expression by RNA-seq

Increased expression (209):
RAET1E, OR2AG1, LRRC55, DSG3, SLC22A13, SLC15A5, LYVE1, CEP295NL, OPRL1, TAS2R1, VSTM2L, TNFSF15, CCNB3, ZNF98, ACR, DNAJC5B, NR1H4, ADAMTS4, PPBP, NXPH4, AKR1C2, FGL1, GYPA, TRIM74, RNF39,
SPAG8, EPHB3, PMCH, RNASE1, ST8SIA4, CYP4B1, NPR3, NFE2, GRP, LGALS9, FAM216B, SLC39A4, DEFB106B, NRROS, TRPV6, F7, TNS4, KCNE2, MISP, SETSIP, PSD2, PRB1, LOC107986837, UNC93A, GPX6,
STX11, FMOD, PLCZ1, TMPRSS4, PAPOLB, TREX2, ASB5, PCDHGA9, GNGT2, EIF2S3B, SPMAP1, FAM90A11, SPMIP7, CIMIP4, PNMA6F, CFAP206, CHCT1, MARCHF10, PHF24, ACTL6B, GRAP, APOBEC4, HSPB6, PDE1B, TPTE,
FLT3LG, CXCL16, LDHAL6B, EDAR, KLHL31, C1QTNF9, GLIPR1L2, TIMD4, XKRX, CMKLR1, CFC1, LY6K, ZNF705D, F5, MLANA, WDR93, ASIC4, SLFN14, ITGBL1, CXCR6, PTGIR, ADAM2, SLC52A1, CPA2, APOC4,
MAB21L3, FAM209A, BTNL8, DQX1, UBQLNL, CNTF, EDN2, EXTL1, ZNF541, CLDN34, TESPA1, HSD17B13, KCNA1, C22orf42, WNT7A, ISL2, POU4F1, MEIS1, GPRC6A, ARHGAP40, WNT10B, PPP1R27, CXorf58, TEX29, SLC25A34,
LGALS14, QRFP, RGCC, KLK11, MDGA1, LY6G6C, FGR, ITGB3, ANKRD53, DND1, GOLGA8K, TBPL2, OR1B1, CLCNKA, ACSM1, TMEM156, TRPM5, C5AR1, CARD9, SLITRK1, SDSL, TGM1, ALLC, CHRM1, ZNF471,
ISX, DKK2, NLRP6, GALNT5, RARRES2, TFAP2A, VAX2, ANKRD2, KCNC2, ANGPTL6, MFSD6L, SENP2, NTMT1, FOXJ1, SPATA45, ATG10, GPR141, COX7B, ZIM3, SNRPB, MACC1, TERF1, GPM6B, GNB2, DAB2,
HEATR5B, VWC2L, RSL24D1, KANSL2, APH1B, NOP16, ANTXR1, SEC24B, XKR7, MCM2, TSBP1, STK16, TSR2, EBPL, MRPS18C, SEPTIN2, MSRA, NADSYN1, MPHOSPH8, ANKRD39, APPL1, SMARCB1, ABCG1, TXK, SOWAHD,
SLC49A3, ASMT, ARHGAP24, PRKACA, MAP1B, NNAT, SLC8A1, MT1X, KLHL32

Decreased expression (99):
- TEKT3 (tektin 3)
- PODNL1 (podocan like 1)
- LHX6 (LIM homeobox 6)
- MS4A12 (membrane spanning 4-domains A12)
- PTPRB (protein tyrosine phosphatase receptor type B)
- FMO3 (flavin containing dimethylaniline monoxygenase 3)
- POU5F2 (POU domain class 5, transcription factor 2)
- FBP1 (fructose-bisphosphatase 1)
- ST3GAL3 (ST3 beta-galactoside alpha-2,3-sialyltransferase 3)
- CXCR2 (C-X-C motif chemokine receptor 2)
- HTR4 (5-hydroxytryptamine receptor 4)
- RAB36 (RAB36, member RAS oncogene family)
- PDCL2 (phosducin like 2)
- CYP4Z1 (cytochrome P450 family 4 subfamily Z member 1)
- WBP2NL (WBP2 N-terminal like)
- CDK20 (cyclin dependent kinase 20)
- KLHDC8A (kelch domain containing 8A)
- MANSC4 (MANSC domain containing 4)
- ADAM29 (ADAM metallopeptidase domain 29)
- FLI1 (Fli-1 proto-oncogene, ETS transcription factor)
- GPR146 (G protein-coupled receptor 146)
- HSD11B1 (hydroxysteroid 11-beta dehydrogenase 1)
- SH2D7 (SH2 domain containing 7)
- FPR3 (formyl peptide receptor 3)
- TTPA (alpha tocopherol transfer protein)
- CHD5 (chromodomain helicase DNA binding protein 5)
- KIF1C-AS1 (KIF1C antisense RNA 1)
- SYT15B (synaptotagmin 15B)
- RNF207 (ring finger protein 207)
- CMC2 (C-X9-C motif containing 2)
- GALNT11 (polypeptide N-acetylgalactosaminyltransferase 11)
- OTUD4 (OTU deubiquitinase 4)
- PYCR3 (pyrroline-5-carboxylate reductase 3)
- CELF2 (CUGBP Elav-like family member 2)
- HPSE2 (heparanase 2 (inactive))
- FBLN1 (fibulin 1)
- TMEM276 (transmembrane protein 276)
- TCF7L1 (transcription factor 7 like 1)
- GLT8D1 (glycosyltransferase 8 domain containing 1)
- ZMAT3 (zinc finger matrin-type 3)
- ACOT7 (acyl-CoA thioesterase 7)
- CLDN4 (claudin 4)
- PAXIP1 (PAX interacting protein 1)
- FANCE (FA complementation group E)
- KIFC2 (kinesin family member C2)
- CYP46A1 (cytochrome P450 family 46 subfamily A member 1)
- WDFY1 (WD repeat and FYVE domain containing 1)
- TLL1 (tolloid like 1)
- GPD2 (glycerol-3-phosphate dehydrogenase 2)
- CHRNA7 (cholinergic receptor nicotinic alpha 7 subunit)
- RPUSD1 (RNA pseudouridine synthase domain containing 1)
- ELF1 (E74 like ETS transcription factor 1)
- PECR (peroxisomal trans-2-enoyl-CoA reductase)
- EXTL2 (exostosin like glycosyltransferase 2)
- WIPI2 (WD repeat domain, phosphoinositide interacting 2)
- EIF3K (eukaryotic translation initiation factor 3 subunit K)
- SPINK8 (serine peptidase inhibitor Kazal type 8 (putative))
- MROH7 (maestro heat like repeat family member 7)
- PLEKHA2 (pleckstrin homology domain containing A2)
- LRPAP1 (LDL receptor related protein associated protein 1)
- CBFB (core-binding factor subunit beta)
- DOK1 (docking protein 1)
- ABHD6 (abhydrolase domain containing 6, acylglycerol lipase)
- NT5C2 (5'-nucleotidase, cytosolic II)
- ASB7 (ankyrin repeat and SOCS box containing 7)
- RCE1 (Ras converting CAAX endopeptidase 1)
- LRRTM1 (leucine rich repeat transmembrane neuronal 1)
- METTL18 (methyltransferase 18, RPL3 N3(tau)-histidine)
- TP53TG5 (TP53 target 5)
- RSPO2 (R-spondin 2)
- HMGN2 (high mobility group nucleosomal binding domain 2)
- BLOC1S4 (biogenesis of lysosomal organelles complex 1 subunit 4)
- TMEM229B (transmembrane protein 229B)
- DUSP1 (dual specificity phosphatase 1)
- ELAPOR1 (endosome-lysosome associated apoptosis and autophagy regulator 1)
- ARSJ (arylsulfatase family member J)
- SDR42E2 (short chain dehydrogenase/reductase family 42E, member 2)
- SEC14L6 (SEC14 like lipid binding 6)
- FAM50B (family with sequence similarity 50 member B)
- FSTL3 (follistatin like 3)
- SLC34A2 (solute carrier family 34 member 2)
- ZNF652 (zinc finger protein 652)
- ELL3 (elongation factor for RNA polymerase II 3)
- ADIRF (adipogenesis regulatory factor)
- AFG1L (AFG1 like ATPase)
- RASGRP1 (RAS guanyl releasing protein 1)
- CPT2 (carnitine palmitoyltransferase 2)
- KIF14 (kinesin family member 14)
- LIN9 (lin-9 DREAM MuvB core complex component)
- TMEM138 (transmembrane protein 138)
- PCDHGA6 (protocadherin gamma subfamily A, 6)
- RHBDD1 (rhomboid domain containing 1)
- GPM6A (glycoprotein M6A)
- ZC3H12B (zinc finger CCCH-type containing 12B)
- TAS2R20 (taste 2 receptor member 20)
- FOXM1 (forkhead box M1)
- UBR2 (ubiquitin protein ligase E3 component n-recognin 2)
- FRMD4A (FERM domain containing 4A)
- AP2M1 (adaptor related protein complex 2 subunit mu 1)
